# VE-821

Organism: Homo sapiens
Source: Harmonizome dataset DeepCoverMOA Drug Mechanisms of Action
Set type: drug perturbation
Association: gene-small molecule associations by differential expression of gene following small molecule perturbation
Measurement: protein expression by mass spectrometry

High expression (99):
- PAH (phenylalanine hydroxylase)
- APOB (apolipoprotein B)
- NDFIP1 (Nedd4 family interacting protein 1)
- NDFIP2 (Nedd4 family interacting protein 2)
- LAPTM4A (lysosomal protein transmembrane 4 alpha)
- APOE (apolipoprotein E)
- DHRS2 (dehydrogenase/reductase 2)
- TMEM59 (transmembrane protein 59)
- PCDHGA10 (protocadherin gamma subfamily A, 10)
- ANKRD22 (ankyrin repeat domain 22)
- NRP1 (neuropilin 1)
- RNF149 (ring finger protein 149)
- F2RL1 (F2R like trypsin receptor 1)
- AREG (amphiregulin)
- TNFRSF10D (TNF receptor superfamily member 10d)
- LRP10 (LDL receptor related protein 10)
- ITM2C (integral membrane protein 2C)
- NCOA4 (nuclear receptor coactivator 4)
- MAP1LC3B2 (microtubule associated protein 1 light chain 3 beta 2)
- TAX1BP1 (Tax1 binding protein 1)
- FGF19 (fibroblast growth factor 19)
- APLP2 (amyloid beta precursor like protein 2)
- ITM2B (integral membrane protein 2B)
- CALCOCO2 (calcium binding and coiled-coil domain 2)
- UPP1 (uridine phosphorylase 1)
- NBR1 (NBR1 autophagy cargo receptor)
- TNFRSF21 (TNF receptor superfamily member 21)
- IL13RA1 (interleukin 13 receptor subunit alpha 1)
- TNFRSF10B (TNF receptor superfamily member 10b)
- TMEM106B (transmembrane protein 106B)
- JAG1 (jagged canonical Notch ligand 1)
- TSPAN3 (tetraspanin 3)
- DDIT4 (DNA damage inducible transcript 4)
- FGB (fibrinogen beta chain)
- IFNGR1 (interferon gamma receptor 1)
- NIBAN1 (niban apoptosis regulator 1)
- GINM1 (glycosylated integral membrane protein 1)
- ZEB1 (zinc finger E-box binding homeobox 1)
- SQSTM1 (sequestosome 1)
- TMEM248 (transmembrane protein 248)
- MAP3K1 (mitogen-activated protein kinase kinase kinase 1)
- MFAP3 (microfibril associated protein 3)
- TMEM200A (transmembrane protein 200A)
- LRP12 (LDL receptor related protein 12)
- SLC38A2 (solute carrier family 38 member 2)
- B4GALT5 (beta-1,4-galactosyltransferase 5)
- TACSTD2 (tumor associated calcium signal transducer 2)
- SLFN5 (schlafen family member 5)
- SLC1A4 (solute carrier family 1 member 4)
- MFGE8 (milk fat globule EGF and factor V/VIII domain containing)
- CD63 (CD63 molecule)
- RNF13 (ring finger protein 13)
- APP (amyloid beta precursor protein)
- STEAP1 (STEAP family member 1)
- SPINT2 (serine peptidase inhibitor, Kunitz type 2)
- RNF167 (ring finger protein 167)
- SLC7A11 (solute carrier family 7 member 11)
- PCK2 (phosphoenolpyruvate carboxykinase 2, mitochondrial)
- ADAM19 (ADAM metallopeptidase domain 19)
- PSAP (prosaposin)
- SLC1A5 (solute carrier family 1 member 5)
- TMEM185B (transmembrane protein 185B)
- CLK1 (CDC like kinase 1)
- PTPRD (protein tyrosine phosphatase receptor type D)
- DAP (death associated protein)
- SDCBP (syndecan binding protein)
- ACVR2A (activin A receptor type 2A)
- TNFRSF1A (TNF receptor superfamily member 1A)
- TM7SF3 (transmembrane 7 superfamily member 3)
- FGFR4 (fibroblast growth factor receptor 4)
- GDF15 (growth differentiation factor 15)
- CLDND1 (claudin domain containing 1)
- CEBPB (CCAAT enhancer binding protein beta)
- PDE2A (phosphodiesterase 2A)
- ADGRG1 (adhesion G protein-coupled receptor G1)
- HMGCR (3-hydroxy-3-methylglutaryl-CoA reductase)
- ERN1 (endoplasmic reticulum to nucleus signaling 1)
- SERINC3 (serine incorporator 3)
- MYRF (myelin regulatory factor)
- LDLR (low density lipoprotein receptor)
- SERINC5 (serine incorporator 5)
- PTTG1IP (PTTG1 interacting protein)
- GTPBP2 (GTP binding protein 2)
- BMPR1A (bone morphogenetic protein receptor type 1A)
- PTPRS (protein tyrosine phosphatase receptor type S)
- TTYH2 (tweety family member 2)
- PRNP (prion protein (Kanno blood group))
- SERPINE1 (serpin family E member 1)
- IGSF8 (immunoglobulin superfamily member 8)
- ASNS (asparagine synthetase (glutamine-hydrolyzing))
- F13A1 (coagulation factor XIII A chain)
- MAN2C1 (mannosidase alpha class 2C member 1)
- UGCG (UDP-glucose ceramide glucosyltransferase)
- HRH1 (histamine receptor H1)
- ZFP36L1 (ZFP36 like 1 zinc finger CCCH-type)
- PTPRF (protein tyrosine phosphatase receptor type F)
- MPZL2 (myelin protein zero like 2)
- NR4A1 (nuclear receptor subfamily 4 group A member 1)
- ACVR1B (activin A receptor type 1B)

Low expression (100):
NRIP1, CYP24A1, DHRS3, PCBD1, SMAD3, VSIR, WSB2, DONSON, ANKRD2, CCDC158, ARHGEF28, HERC3, MCFD2, DUOX1, AKAP12, CCNE2, MEGF6, PCLAF, FNIP1, CETN1, ID1, APBB1, TK1, TNS1, CDC6,
RRM2, HGH1, CECR2, ZMYND19, SYTL3, RND3, ZRANB1, ETAA1, GDA, CCNA2, ARHGAP29, TPM2, HELB, CTNNAL1, EXO1, HNRNPU, CENPP, KIF11, MB21D2, LRRC58, POMGNT2, ALDH1A3, HOXA10, FASTK, DTL,
SYN1, DDN, CCNB2, ZNF670, TRAF3IP2, SGSH, PLCL2, NFKBIA, MELK, ZNF28, TYSND1, CDCA5, FAM161A, ELF3, FSD1L, BRIP1, ZNF658, SMAD1, CLSPN, LMX1B, SEMA4B, NES, DIAPH3, APOBEC3D, SORL1,
METAP2, CYB5A, SUSD2, CREBZF, OTULINL, KIF22, ADGRF1, PTTG1, SLC66A2, NFE2L3, LCP1, UHRF1, BCAM, F3, CAV1, UNC13D, CNTLN, PACSIN1, CAND2, NENF, EPN3, PTGES, CDK14, CYP1A1, DEPDC7

Link: https://pubchem.ncbi.nlm.nih.gov/compound/51000408
